Organism: Homo sapiens
Source: Harmonizome dataset GEO Signatures of Differentially Expressed Genes for Viral Infections
Set type: virus perturbation
Association: gene-virus associations by differential expression of gene following viral infection
Measurement: gene expression by microarray

Increased expression (299):
TOR1AIP2 HERC6 CNN3 CMPK2 ADAR BID ANKFY1 ZFAND3 PRKRIP1 IRGM IL12RB1 XAF1 ATF5 TOR3A STAT1 TRIM21 PSMB10 DAXX SKIL FCGR1A PARP10 GLIPR2 LGALS3BP FYRD1 PLIN2
PSME2 LAIR1 SHISA5 SNW1 HFE LITAF LPXN CCR5 TNFSF10 LAPTM4A CD274 MITD1 RNF31 FEM1C SOD2 RTP4 TLR2 HLA-G H3C3 AIDA RNF135 CTSS DNAJB11 TLR3 ANKLE2
MARCHF5 UBFD1 SAP30 BATF2 BMP2K C3AR1 APOBEC1 GNG12 TAPBPL FBXO6 ELAC2 APOD LENG1 SAT1 SOCS1 PSME1 CFLAR RASL11A CCNYL1 SOAT1 KLF6 USP25 CREM RBM43 CSF1
BCL2A1 TULP3 RNF19B MS4A6A SOCS3 JUN UBE2D3 GPATCH4 EIF1AD RASA4 ASAP3 MRPS6 TRIM26 NMT1 LGALS8 RNF114 TMEM140 CARHSP1 HLA-E C3orf38 IGF2BP2 ENTPD1 CLIC4 TMEM219 TNFRSF12A
OAS2 ANG TOR1AIP1 WDR46 PARP12 SLC39A14 GBP4 SZRD1 MAGOHB NAMPT IRF9 SERPINB9 C1QC NUS1 HTR2B HLA-F CASP1 BBX NT5C3A SELENOW CCDC12 GBP5 TRPV2 SNX5 IKZF2
HSPB1 F11R ADPRM GADD45G ASB13 CASP4 CCRL2 ATF6 KEAP1 TOX4 LY6E CYSLTR2 PNPLA7 GPBP1 CLN5 STAT2 HLA-A LY96 CD63 EIF4G3 P2RY6 FURIN PSEN2 TREX1 ETV6
ARID5A SNX2 GPN2 ARPC5L SEC23B MPEG1 CEBPB CRYM AIF1 DR1 MSR1 IFIT3 RGS2 FCGR2B ATM SPRYD7 IFIH1 BCL3 CFAP298 PARP14 MTMR11 IFIT2 CA13 TWF1 VRK3
NPC2 GBP6 IDNK CCL3L3 CYSLTR1 NOD2 EPS15L1 ATF3 NMI DHX58 DNAJC3 WASHC1 SDC4 GPATCH1 PRKX GOSR2 RHOC ASB4 ISOC1 CLEC12B IRAK2 PPM1K TMEM209 VWA5A PDCD1
MATN1 CNDP2 LIN37 TNFRSF11A TNFAIP3 SCARB2 LACC1 USF1 SFRP1 SCO1 LARS1 TRIT1 TMEM86A MAFF PPA1 AZI2 COL20A1 IL18BP ALDH1L1 RNF115 ARMC8 TLR7 MOCS2 C8orf33 ROBO4
PSMA6 EAPP CALCB UBE2L3 GLA NOP2 FMNL2 CUTC ARHGEF3 PDSS1 IRF1 STK38L TLR6 SPATA13 TGIF1 PAOX RIGI CTSZ EFHB PSMG4 RPAIN B2M EIF2S1 USP18 IFI16
CD86 BECN1 STARD3 CDC42SE1 ZBTB7B RASSF1 SLAMF8 LYPD6B GTF2F1 RBM17 SLC1A4 PFKFB3 IER5 ERLIN1 SDCBP2 GBP7 HBEGF ZNF317 ADAP2 IGFBPL1 RNF149 BDH2 CACYBP CD40 CSTB
C1QA TNPO1 RBM7 CEBPD SRA1 APOC2 TRDMT1 QPCTL RENBP USP40 SNX18 ZNF513 TAPBP IFIT1B PIK3IP1 IFI44 CXCL13 PRKAA1 C6orf62 GGT5 CCL4 LAMP2 RNH1 TGFBI

Decreased expression (300):
P3H4, FARP2, HAUS1, MAP4K2, ISCA1, OSBPL2, GJA1, CEP63, TLCD1, BRAF, HAPLN1, KCTD9, ADGRA3, TPRG1L, GSTM3, SPAG4, CRTAC1, MYO7A, GPC1, HEYL, ZNF22, MAPRE1, GDI2, ORC2, NECAB3,
TMEM186, NFS1, GPLD1, AGTR2, MAMDC2, ANTXR1, KCTD7, TAF10, NCS1, PROCA1, PGP, RABGAP1L, MYOC, FERMT2, GPD2, ATP6V0D1, TMEM184C, RPAP2, FUCA1, MMGT1, TIMM17B, XPR1, SDHAF1, DHRS13, SLC26A1,
APLP2, SLC25A5, XPO7, DPH3, ZNF280B, APOL2, HGSNAT, AMHR2, PEX7, CBY1, GRIA3, YY1, THAP11, POGK, PRDX3, KAZALD1, ZDHHC3, SPAST, DLAT, CLYBL, APPL2, CXXC5, MYORG, UBE2R2, DEPTOR,
CGREF1, KIAA0930, DNAJC27, SLC48A1, BICD2, PFN4, H2BC11, FIG4, STK24, PSD2, BNIP3L, MPV17, LTBP4, GLO1, HNMT, PPM1A, GATAD1, PPM1L, POU2F1, KIF1C, WDR90, NDUFS1, RANGRF, THRA, NRIP3,
CCDC149, MTA1, ACSL6, TTLL12, SLC29A1, ORC6, SLC49A4, PRKACB, HDAC6, PNPLA6, HECW1, PDE2A, NEK9, PURG, C9orf40, PICK1, KIF26A, GMPR, UROD, YBEY, PIGY, PNPO, MRPS17, TRAK2, CPLX1,
B3GAT1, LAMTOR1, PLTP, STX2, CMBL, NKD2, CATSPER2, RBM4B, P2RY1, TMEM41A, NEK8, KCTD20, EVI5, RNF145, SEC63, RNASEH2B, SELENOH, ZDBF2, NOS1, BDH1, RAB11B, FREM2, PHYHIPL, SLC7A10, PINK1,
PREP, PARP6, CTCF, SMPD3, DCAF8, STARD7, KCNJ10, CDADC1, NDRG1, RPA1, TUSC2, TDP2, FHIT, TOPBP1, TSPAN7, FGF10, HEBP1, MAGED1, CTBP1, EML3, ALDH9A1, CSDC2, AKAP11, ENO2, RAB24,
QPRT, PAIP2B, TLCD4, SFXN5, GSTM5, VAV2, OPALIN, THAP4, TBC1D7, PCDH9, GATC, PRADC1, TMEM218, ADD2, ZFYVE21, METTL27, KCNAB3, QDPR, SCD, MARCHF2, ABHD14B, KRR1, SLC35D3, PDZD8, ASAP1,
DIO2, PDHB, PTP4A2, PRMT7, SHTN1, SLC11A2, EPHX1, GALC, KLHL17, TMEM177, ASCC1, GRHPR, MSL1, DOLK, CPE, IMMP2L, SNX4, SNX15, TRPM4, CFAP90, PPA2, UBLCP1, WNT10A, SLC9A6, IFT20,
SPG7, KCTD12, SSBP3, SQLE, BAG2, PMEPA1, VSIR, DDAH2, MAPKAP1, STRADB, CDR2, EEIG1, BTD, KLHL8, SNAP47, COPA, SFRP2, TTC12, FAF1, STOX2, OPA3, PGM2L1, TCP1, B4GALT2, LAMB2,
CTBP2, BABAM1, RPUSD4, PDGFD, BAALC, EIF5A2, KGD4, GNPAT, PGRMC2, NOA1, NDUFB11, IMPA2, FOXJ1, TARS3, SSPN, MEOX1, MCF2, CCNDBP1, THTPA, AP4B1, RRAGD, RIT2, LIG4, IMP3, DOCK5,
VDAC1, CEP97, ULK1, CPXM1, SLC6A5, TRIB2, DNAJB1, NEURL1, VPS29, CLDN10, KCNK4, TFB2M, MDH1, HOMER2, INPP4B, TSPAN33, ADAMTSL5, LEFTY1, SPARC, RPS3, POGLUT3, BSG, NDUFB6, FGF13, UBE3B

Set: Rabies CVS-11_7day-Spinalcord_22116324_GSE30577
Study: GSE30577
Link: http://www.ncbi.nlm.nih.gov/geo/query/acc.cgi?acc=GSE30577
